Set: Phf7 H3K4 H2A Spermiongenesis GSE119701 1
Species: Mus musculus
Database: Enrichr library RNAseq Automatic GEO Signatures Mouse
Study: GSE119701
Set type: genes differentially expressed between conditions of a GEO RNA-seq study

Up-regulated or higher (250):
Chd9, Rapsn, Rpl3-ps1, Slc15a4, Eeig1, Gm9271, Gm21092, Chpf, Fcgr3, Gdf9, Pcid2, Mllt10, Gm21920, Gm6311, Lrrc25, Dctn6, Sh3bp5l, Mroh2a, AI429214, Zfp956, Rrp7a, Tm6sf2, Safb, Ddx51, Tsc2,
Adhfe1, Lamtor3, Rnps1-ps, Pcdhga3, Cbr1, Hdhd3, Snapc4, Bcar1, Bdp1, Hnrnpm, Itsn1, Myo15b, Gale, Aldh4a1, Cdca8, Galntl6, Pafah2, Ninl, Gm21889, Gm29048, Gm28080, Rbmyf7, Pwwp4a, Slc37a1, Scrn2,
RP23-324B16.1, Upk3bl, Rmnd5a, Ptpn14, Sult4a1, Dnai2, Prss50, Pcdha2, Inava, Eif1b, Rhebl1, Nfe2l1, Grhl2, Mppe1, Phf13, Limk1, Tatdn2, Six2, Fgf11, Tmed6, Rab8a, Gm28098, Ugcg, Coxfa4l2, Eif4enif1,
Or2w3b, Hpcal4, Mief1, Il31ra, Micall1, Dennd3, Asb4, Gm21396, Ubtf, Gm20907, Pkd2l2, Dnah2, Stk25, Gm13370, Gtpbp1, Sox17, Gm1758, Rasal3, Mypn, Rac2, Gm8019, Gm15427, Gm20886, Ammecr1l, Pik3cd,
Cherp, Abtb1, Kxd1, Kif20a, Sh2d7, Gm21756, Akt1s1, 4933414I15Rik, Eps8l3, Pycr2, Mrtfa, Ppfibp2, Tmsb15b1, Mapk11, Gm20832, Mpo, Cenpf, Mrpl34, Dynlt2a2, Lrrc61, Gm21811, Abcc3, Pitpnm3, Pabpc6, Mst1r,
AI314180, Dnajc25, Nup210, Nek8, Trim37, Ccnd1, Gm36728, Adap1, Cit, Abca17, Tbx1, Pcdhgb8, Cdc23, 4930567H17Rik, Bub3, Gm21715, Slc67a1, Recql5, Tubd1, Piwil2, Gm21634, Taok2, Pdgfa, Gm29049, Flot1,
Pdia4, Aplp1, Ndufs2, Rab20, Trim11, Tmem9, Qki, Dhh, Slc22a21, Chrnb2, Golga1, Chd1, Ankrd17, Cdc42ep3, Cntfr, Cd24a, Gm6124, Tram2, AC233742.1, Miga1, Atp6v0c-ps2, Tatdn3, Gm10240, Mlycd, Gm20831,
Eef2k, Atr, Gm21454, Nup62, Ago2, Stmn1, Gm21524, Bcl6b, Idh1, Nkx6-1, Cfap46, Polr3h, Adcy6, Rftn2, Abca3, Cdk20, Top3a, Fmnl3, Erdr1x, Cdkn2d, Rpsa, Alox15, Hjurp, Gm20804, Alad,
Pcdhgb1, Bcr, Klb, Gnl2, Atn1, Ankrd69, Gm20936, Rps2-ps10, Gm20825, Inha, Tmem59l, Siral2, Cep192, Tktl2, Ldaf1, Cd74, Ott, Cry2, Mgat3, Ap1m1, Sall3, Gm10163, Asxl2, Nek2, RP23-202K1.1,
Fbln1, Chdh, Gm21663, Skor1, Plekhm1, Gm20927, Ppara, Clec4g, Mgll, Palld, Col2a1, Mybpc1, Polr2c, Snai3, Eftud2, Shb, Flywch2, Hspb7, Slc12a2, Obsl1, Gne, Cdc20, Anxa6, Diaph1, Gm29617

Down-regulated or lower (249):
Defb14, Chct1, Sos1, Cpe, Col6a1, Sqor, Lrrc52, Ltbp4, Gm31571, Prr15, Usp50, Apobec4, Gsn, Ppp1r2-ps6, Igfbp6, Krt88, Prkg1, B4galnt3, Osr2, Pttg1ip2, Gm19026, Col1a1, BB014433, Socs3, Esx1,
Eno1b, Dgkh, Col23a1, Epb41, Zfp239, Pmp22, Irf2, Kdr, Lnpep, Pp2d1, Tbc1d9, Cdc20b, Zfp36, Tcea1-ps1, Pde1a, Msr1, P2rx5, Igfbp7, Got1l1, Ccn2, Ier2, Lpo, Col1a2, Defa29, Aqp7,
Apoh, Anks6, Col3a1, Isg20, Zfp692, Gm29110, Lamc3, Nrg1, Tmc5, Gm11444, Aatf, Gimd1, Gm20911, Rex1bd, Arhgap30, Dnah9, Yjefn3, Obscn, Sec11c, Sycp1, Homer3, Fyb1, Ntn1, Mroh9, Lyzl1,
Sdk2, Tesl2, Pcdhgc5, Adh1, Morn3, Postn, Tuba1a, Lhx2, Plin2, Galnt17, Cth, Gm20865, Gm3883, Ube4b, Ccl27b, Lyzl4, Zfp960, Gstm1, Gzmn, Spata31f1a, Entrep1, Gas1, Sparc, Tipin, CT868723.1,
Gm13301, Gpd2, Lmntd1, 1700067P10Rik, Zfp474, 4930596D02Rik, Gstt4, Lamb1, Gm2163, 4932415D10RIK, Phf7, Gm20747, Aldh1l1, Gfer, Ppp1r2-ps1, Nfe2l2, Trmt9b, Gm8797, Slc5a4b, Ank2, Dip2a, Nid1, Adipoq, Fahd1, Irf1,
Gm20878, Serping1, Gm28700, Chrne, Fam234a, Junb, Tmem79, Dcn, Rd3, Sun5, Pwwp4b, Ifi209, Tmem95, Cd248, G6pd2, Adtrp, Spopl, Mark1-ps1, Ctdsp2-ps, Pkd1, Dctn3, Adam21, Hoxa3, Gm43456, BC049715,
Ankfn1, Pikfyve, Fam81b, Actl7b, Epb41l4a, Gm10600, Pdzk1ip1, Gm31532, Nlgn2, Lzts1, Grm1, Sox5, Rhox3e, Fosb, Gm20909, Pmfbp1, Prm3, Cep112, Usp25, Pdzk1, Tmem81, Igf2bp1, Col12a1, AC087559.2, Sgms2,
Acsbg1, Gpr15lg, Ccl27al, Rpl21, Cylc2, Col4a1, Gucy2e, Wnt3a, Thbd, Prss54, Zfp13, Gadl1, Lyrm7, Nxnl1, Guk1, Rab4a, Smim19, Uri1, Aig1, Crppa, Fabp12, Lrp1, Rbm43, Mbd3l1, CR974586.6,
Spata45, Snrnp27, Spaca1, Catspere2, Jun, Gm14725, Rin2, Itpkb, Grid1, Pgap4, Dhx33, Depdc1b, Ces1a, Trpv2, Cyp26b1, Samt1d, Mmd2, Atp8b2, Aldoart1, Ccdc33, Myc, Cfap144, Cyp51, Vmn1r65, App,
Adamts5, Allc, Slc25a35, Paqr8, Col6a2, Timp2, Adgrl3, Gm44629, H4c1, Bgn, Rbm47, Fos, Itga2, Gm20806, Mtus1, Gm6685, Hoxa4, Cypt4, Heatr4, Gm21812, Fgl2, Rpsa-ps10, Cd96, Vps13a
